Organism: Homo sapiens
Source: Enrichr library LINCS L1000 CRISPR KO Consensus Sigs
Set type: genes differentially expressed after knockdown, knockout, mutation or overexpression of the named gene
Resource: https://maayanlab.cloud/sigcom-lincs/#/Download

Up-regulated or higher (248):
MVP, TPM4, OSBPL9, GPRC5A, GAB2, ANK2, MT1E, PLAUR, SLPI, PPA1, CDKN1A, ASCL1, ADAMTS5, AREG, GPR137B, ZNF706, GPC3, PPIF, EFNA1, STMN2, KLF6, IGF1R, P4HA2, TMEM243, CALB1,
SERPINA5, KLF4, MT1X, KRT7, DKK1, AKAP8, IFIT3, ACAA1, IFI16, MYO5A, IFI6, OXTR, F3, NFKBIA, INHBA, POPDC3, WIF1, TGFA, SERPINB2, SMC1A, MAGEA12, ANXA3, MAGED2, FAM107A, S100A14,
MT1HL1, KLK10, DRAM1, TNFAIP3, COTL1, TENT5A, CRYAB, PTHLH, CCN2, GMDS, SPATS2L, FZD3, ISG20, LAMA2, SLC39A4, ROBO1, FHL2, MXRA5, SLC2A10, LMO2, PODXL, CA2, ZNF91, RFTN1, TPM3,
S100A10, ELF1, L1CAM, KCNJ15, HSP90AA1, S100P, FHL1, CRK, MYBPC1, HSPH1, TNNC1, OSBPL2, SYT1, POLD4, GM2A, ATF3, THBS2, ANXA11, TSPAN8, APOLD1, DHRS9, RNASET2, MAGEA3, EIF2S3, HSPB8,
IFIT1, C3, ISG15, ARHGEF3, TOX, ASAP1, GDF15, OSBPL1A, SP100, KCNJ16, ADAMTS1, KRT18, ACTA1, KPNA4, MAL, SPINK1, ZYX, CHGB, BEX1, IL6ST, PAK1, PDK4, GSTP1, SNAPC1, SEL1L3,
DNAJC6, GOLT1B, IFI27, MT2A, HMOX1, PTK2, NPTX2, SCG2, ASS1, RUNX1, ZNF165, TRIM22, ATP6V1H, JAK1, TMEM176B, COQ8A, HOMER1, PRNP, KLHL41, RIPK2, ZBED2, HSPD1, TAC1, SQSTM1, P2RX5,
RAB11FIP1, LMCD1, BCAS1, TFF1, ABLIM1, ADGRE5, HSPA8, CES1, BEX4, SERPINA3, SNAP25, PDZD2, IFITM3, PLLP, PCM1, MYOF, ERGIC3, MAGEA6, PLIN3, CXCL8, DTNA, AKAP12, BTG2, DLK1, SAMD9,
ARPC1B, KRT19, UBE2L6, STC1, FABP7, SAT1, PNMA2, FAR2, RASSF2, NEFM, MT1F, TNNT1, SGCE, HSPA1A, MYL2, PABPC3, TARBP1, IL6, RBMS1, NMI, DST, TNFRSF10B, SGK1, TPBG, ABAT,
CLNS1A, SP110, MT1H, CAP2, RELB, NRCAM, USP9X, MKNK2, SST, GNAS, DKK3, CLTB, GRAMD2B, TP53I3, NT5E, LGALS3BP, EDN3, CCN1, TRIP6, ZMAT3, BCAT1, RETREG1, DMAC2L, SLC38A1, MFAP5,
ASAP2, ACTA2, SLC7A11, UCHL1, SINHCAF, SPATA2L, SYNGR3, UCP2, MAP1LC3B, PMAIP1, DEFB1, DHRS2, HSPB1, QPRT, F2RL1, WWC1, CLIC5, TICAM1, TNIP1, PEG3, MCL1, GABARAPL1, CFB

Down-regulated or lower (244):
SMAD1, TPSAB1, KANK1, DEGS1, SPON2, ZBTB18, KAZN, TPSB2, LUM, TK1, RRAGA, SRD5A1, PRPF4, RPS5, SLCO1B3, SH3BGRL, HPGD, EML3, SIRT3, CALML3, PSRC1, TNC, NSL1, PECR, LEF1,
RNASE1, PLA2G7, COPS7A, MAP3K5, TFR2, CKB, CLC, LUC7L3, RNASE2, POLR3B, FOCAD, HMGN4, KIF20A, PON1, KAT2B, PLCB3, SERPINA4, USP21, LSM5, ELANE, GJA1, DVL1, TMEM123, P4HTM, ADGRG6,
TMEM14B, NVL, ZBTB20, P4HB, C4BPA, CLGN, SORBS2, HLA-DQB2, DBF4, ACTL6A, POLE2, KDM5D, LTN1, PPA2, ITGBL1, ENO2, TMPO, KCNN2, LYZ, DNAJA3, MEX3D, CENPE, CD69, EPHX2, NEK2,
TDO2, KLF1, PON3, GAL, KANK2, PSMA2, BCHE, SDC3, ALOX5, NKX3-1, ZDHHC6, IKZF1, LBR, KIF18B, TMSB15A, HDC, NAV2, SRGN, PMP22, SCAF4, AR, RPA3, CAAP1, RFC5, MAP7,
ITGB3BP, TMEM106C, LPAR6, CHI3L1, CCNF, PPP3CA, EIF1AY, RNF5, BCAT2, RPS4Y1, DLGAP5, EPB41L4B, HBD, ZFP36L1, ELOVL6, GSTA4, NSD2, ID4, FMO5, ITGA8, EIF2AK1, AGTR1, FANCL, CST7, UGT2B15,
CPA3, HNRNPH3, OIP5, SCGB1D2, CTSK, FADS2, FBXW2, PRDX2, KIF15, RUFY3, SSBP2, KCNS3, RAD51AP1, MAD2L1, MMUT, AKR7A2, TMEM158, CYP1B1, AHSP, SELENBP1, S100A12, RRS1, FANCG, HMGB1, PXMP2,
HBB, CCNB2, UNC13B, FRZB, INSIG1, UNG, GLOD4, HAUS3, AKR7A3, NUP54, CPB1, DPM3, LDOC1, CYP2A6, ARNT2, CPS1, SERPINB9, TOP2A, CCDC92, SLC6A8, ERI2, TARDBP, CD46, CRIP2, TIMELESS,
PLA2G4A, RBX1, ALDH2, DCXR, FAM13A, CNN3, DEFA4, RANBP1, CST6, MEST, KLK2, ANGEL2, BMI1, EDRF1, ATP2B4, PRG2, COPS4, CCL19, UGT2B17, VKORC1, CDC42EP3, NUCKS1, CSF2RB, CYB5A, HLA-DQA1,
RPA1, FN3KRP, ENAH, CD40, NOTCH2, POLE3, CBR4, AMT, GNA11, CLEC5A, PRP4K, CRISP3, SLC37A4, SLC27A2, CELSR1, SERPINE2, NDUFB6, ACO1, PTMS, MELK, FASN, NFATC3, JCHAIN, EPHB2, IGFBP1,
KRT10, LEPR, GUCY1A1, RXRA, HMGN5, MYBL1, VCAM1, SRP9, IPO9, FOXM1, SRC, CIT, VTCN1, KLK3, CYP39A1, PPOX, PPP1R3C, MAOA, CYP2C9

Gene list: INHBC
